Organism: Homo sapiens
Source: Harmonizome dataset LINCS L1000 CMAP Signatures of Differentially Expressed Genes for Small Molecules
Set type: small molecule perturbation
Association: gene-small molecule associations by differential expression of gene following small molecule perturbation
Measurement: gene expression by L1000 assay

Increased expression (45):
- SLPI (secretory leukocyte peptidase inhibitor)
- TXNIP (thioredoxin interacting protein)
- CTSD (cathepsin D)
- GLUL (glutamate-ammonia ligase)
- TNFAIP3 (TNF alpha induced protein 3)
- S100A9 (S100 calcium binding protein A9)
- NFKBIA (NFKB inhibitor alpha)
- ASS1 (argininosuccinate synthase 1)
- MUC1 (mucin 1, cell surface associated)
- SLC6A14 (solute carrier family 6 member 14)
- PER1 (period circadian regulator 1)
- KLF9 (KLF transcription factor 9)
- S100P (S100 calcium binding protein P)
- FKBP5 (FKBP prolyl isomerase 5)
- CFLAR (CASP8 and FADD like apoptosis regulator)
- SH3YL1 (SH3 and SYLF domain containing 1)
- NFIL3 (nuclear factor, interleukin 3 regulated)
- BCL6 (BCL6 transcription repressor)
- CD24 (CD24 molecule)
- NEFM (neurofilament medium chain)
- BIRC3 (baculoviral IAP repeat containing 3)
- TMEM243 (transmembrane protein 243)
- CRIP1 (cysteine rich protein 1)
- GLS (glutaminase)
- MAOA (monoamine oxidase A)
- FGG (fibrinogen gamma chain)
- SIK1 (salt inducible kinase 1)
- SOD2 (superoxide dismutase 2)
- SERPINA3 (serpin family A member 3)
- COL11A1 (collagen type XI alpha 1 chain)
- PEG10 (paternally expressed 10)
- DNAJC15 (DnaJ heat shock protein family (Hsp40) member C15)
- DUSP1 (dual specificity phosphatase 1)
- MSLN (mesothelin)
- S100A8 (S100 calcium binding protein A8)
- MYC (MYC proto-oncogene, bHLH transcription factor)
- CCL20 (C-C motif chemokine ligand 20)
- ZBTB16 (zinc finger and BTB domain containing 16)
- RSL1D1 (ribosomal L1 domain containing 1)
- CDV3 (CDV3 homolog)
- EIF2S3 (eukaryotic translation initiation factor 2 subunit gamma)
- TSC22D3 (TSC22 domain family member 3)
- 1060P11.3
- CFD (complement factor D)
- PRR15L (proline rich 15 like)

Decreased expression (84):
- ABCA8 (ATP binding cassette subfamily A member 8)
- ABCG2 (ATP binding cassette subfamily G member 2 (JR blood group))
- ALDH1A1 (aldehyde dehydrogenase 1 family member A1)
- AMIGO2 (adhesion molecule with Ig like domain 2)
- ANXA1 (annexin A1)
- ARL4C (ARF like GTPase 4C)
- AXL (AXL receptor tyrosine kinase)
- CAMK2N1 (calcium/calmodulin dependent protein kinase II inhibitor 1)
- CARD10 (caspase recruitment domain family member 10)
- CCL2 (C-C motif chemokine ligand 2)
- CDO1 (cysteine dioxygenase type 1)
- COL4A1 (collagen type IV alpha 1 chain)
- COL4A2 (collagen type IV alpha 2 chain)
- CSRP1 (cysteine and glycine rich protein 1)
- CTNNAL1 (catenin alpha like 1)
- CXCL8 (C-X-C motif chemokine ligand 8)
- DAB2 (DAB adaptor protein 2)
- DNM1 (dynamin 1)
- DST (dystonin)
- DUSP4 (dual specificity phosphatase 4)
- DUSP6 (dual specificity phosphatase 6)
- EFS (embryonal Fyn-associated substrate)
- EPHB2 (EPH receptor B2)
- ETV5 (ETS variant transcription factor 5)
- FADS1 (fatty acid desaturase 1)
- FANCL (FA complementation group L)
- FHL2 (four and a half LIM domains 2)
- FOSL1 (FOS like 1, AP-1 transcription factor subunit)
- FSTL1 (follistatin like 1)
- FZD7 (frizzled class receptor 7)
- GATM (glycine amidinotransferase)
- GDF15 (growth differentiation factor 15)
- GLIPR1 (GLI pathogenesis related 1)
- GNG11 (G protein subunit gamma 11)
- H1-0 (H1.0 linker histone)
- HES1 (hes family bHLH transcription factor 1)
- IER3 (immediate early response 3)
- IGF1 (insulin like growth factor 1)
- IGFBP3 (insulin like growth factor binding protein 3)
- KLK11 (kallikrein related peptidase 11)
- LGALS1 (galectin 1)
- LIMA1 (LIM domain and actin binding 1)
- LPAR1 (lysophosphatidic acid receptor 1)
- MAFF (MAF bZIP transcription factor F)
- MDK (midkine)
- MGLL (monoglyceride lipase)
- MID1 (midline 1)
- MLLT11 (MLLT11 transcription factor 7 cofactor)
- MYBL1 (MYB proto-oncogene like 1)
- NKX3-1 (NK3 homeobox 1)
- NRP1 (neuropilin 1)
- NTRK2 (neurotrophic receptor tyrosine kinase 2)
- NTS (neurotensin)
- PALLD (palladin, cytoskeletal associated protein)
- PDLIM4 (PDZ and LIM domain 4)
- PHLDA1 (pleckstrin homology like domain family A member 1)
- PLAGL1 (PLAG1 like zinc finger 1)
- PLAU (plasminogen activator, urokinase)
- PMP22 (peripheral myelin protein 22)
- PRKACB (protein kinase cAMP-activated catalytic subunit beta)
- PTPRN2 (protein tyrosine phosphatase receptor type N2)
- RAP1GAP (RAP1 GTPase activating protein)
- RHOBTB3 (Rho related BTB domain containing 3)
- RHOC (ras homolog family member C)
- RNASE1 (ribonuclease A family member 1, pancreatic)
- RND3 (Rho family GTPase 3)
- SCG5 (secretogranin V)
- SERPINE2 (serpin family E member 2)
- SMAD3 (SMAD family member 3)
- SOX2 (SRY-box transcription factor 2)
- SPDEF (SAM pointed domain containing ETS transcription factor)
- SPON2 (spondin 2)
- SPP1 (secreted phosphoprotein 1)
- SYNJ2 (synaptojanin 2)
- TFF3 (trefoil factor 3)
- TMEM158 (transmembrane protein 158)
- TNC (tenascin C)
- TPM1 (tropomyosin 1)
- TSPAN5 (tetraspanin 5)
- TUBB2A (tubulin beta 2A class IIa)
- UBE2S (ubiquitin conjugating enzyme E2 S)
- UGDH (UDP-glucose 6-dehydrogenase)
- ZBTB20 (zinc finger and BTB domain containing 20)
- ZCCHC24 (zinc finger CCHC-type containing 24)

Set: BRD-K23875128_Rho kinase inhibitor III [rockout]_HCC515_24.0_h_10.0_um
